CPC008 HEPG2 6H-vu0405172-2-10.0
Homo sapiens, Enrichr library LINCS L1000 Chem Pert

Set type: genes differentially expressed after treatment with a drug or compound
Resource: https://clue.io/

Up-regulated or higher (41):
- ADA (adenosine deaminase)
- AHCYL2 (adenosylhomocysteinase like 2)
- ANGPT2 (angiopoietin 2)
- AOX1 (aldehyde oxidase 1)
- APEH (acylaminoacyl-peptide hydrolase)
- AQP4 (aquaporin 4)
- AQP9 (aquaporin 9)
- ART3 (ADP-ribosyltransferase 3 (inactive))
- ATN1 (atrophin 1)
- ATP5PO (ATP synthase peripheral stalk subunit OSCP)
- AURKA (aurora kinase A)
- BLOC1S1 (biogenesis of lysosomal organelles complex 1 subunit 1)
- CACNA1G (calcium voltage-gated channel subunit alpha1 G)
- CLTA (clathrin light chain A)
- CNDP2 (carnosine dipeptidase 2)
- CTRB2 (chymotrypsinogen B2)
- CXCR5 (C-X-C motif chemokine receptor 5)
- DICER1 (dicer 1, ribonuclease III)
- DNAH3 (dynein axonemal heavy chain 3)
- GAPDH (glyceraldehyde-3-phosphate dehydrogenase)
- GOLGA2 (golgin A2)
- HESX1 (HESX homeobox 1)
- HIF1A (hypoxia inducible factor 1 subunit alpha)
- IFI44L (interferon induced protein 44 like)
- IGF2R (insulin like growth factor 2 receptor)
- IGFALS (insulin like growth factor binding protein acid labile subunit)
- KCNMA1 (potassium calcium-activated channel subfamily M alpha 1)
- KDELR2 (KDEL endoplasmic reticulum protein retention receptor 2)
- KNL1 (kinetochore scaffold 1)
- NR3C1 (nuclear receptor subfamily 3 group C member 1)
- PPID (peptidylprolyl isomerase D)
- PPP1CA (protein phosphatase 1 catalytic subunit alpha)
- PPP1R14B (protein phosphatase 1 regulatory inhibitor subunit 14B)
- PRPF4 (pre-mRNA splicing tri-snRNP complex factor PRPF4)
- SLC25A46 (solute carrier family 25 member 46)
- ST8SIA2 (ST8 alpha-N-acetyl-neuraminide alpha-2,8-sialyltransferase 2)
- TRAK2 (trafficking kinesin protein 2)
- ZKSCAN5 (zinc finger with KRAB and SCAN domains 5)
- ZNF821 (zinc finger protein 821)
- ZNF83 (zinc finger protein 83)
- ZNF862 (zinc finger protein 862)

Down-regulated or lower (17):
- CLN3 (CLN3 lysosomal/endosomal transmembrane protein, battenin)
- EP300 (EP300 lysine acetyltransferase)
- PAK6 (p21 (RAC1) activated kinase 6)
- CASKIN2 (CASK interacting protein 2)
- TBC1D31 (TBC1 domain family member 31)
- CDC14A (cell division cycle 14A)
- CD3E (CD3 epsilon subunit of T-cell receptor complex)
- SKIC2 (SKI2 subunit of superkiller complex)
- ABCF3 (ATP binding cassette subfamily F member 3)
- EPHX2 (epoxide hydrolase 2)
- ARSD (arylsulfatase D)
- CD81 (CD81 molecule)
- ALDH3A1 (aldehyde dehydrogenase 3 family member A1)
- ELOC (elongin C)
- FKBP4 (FKBP prolyl isomerase 4)
- FSTL3 (follistatin like 3)
- ICAM1 (intercellular adhesion molecule 1)
